Organism: Homo sapiens
Source: Harmonizome dataset LINCS L1000 CMAP Chemical Perturbation Consensus Signatures
Set type: small molecule perturbation
Association: gene-small molecule associations by differential expression of gene following small molecule perturbation
Measurement: gene expression by L1000 assay

Increased expression (7):
PDGFRL, SNAP25, ANKEF1, GPR143, STEAP1, DES, INTS7

Decreased expression (9):
- NFATC3 (nuclear factor of activated T cells 3)
- KANSL1L (KAT8 regulatory NSL complex subunit 1 like)
- SLC2A5 (solute carrier family 2 member 5)
- CD40 (CD40 molecule)
- MOBP (myelin associated oligodendrocyte basic protein)
- LRP1B (LDL receptor related protein 1B)
- SLC37A4 (solute carrier family 37 member 4)
- PLEKHB1 (pleckstrin homology domain containing B1)
- TNFSF12 (TNF superfamily member 12)

Set: crenolanib
